# CPC015 ASC 24H-cilostazol-10.0

Organism: Homo sapiens
Source: Enrichr library LINCS L1000 Chem Pert
Set type: genes differentially expressed after treatment with a drug or compound
Resource: https://clue.io/

Up-regulated or higher (26):
- MPP3 (MAGUK p55 scaffold protein 3)
- KCNQ2 (potassium voltage-gated channel subfamily Q member 2)
- LST1 (leukocyte specific transcript 1)
- KLF9 (KLF transcription factor 9)
- IFT22 (intraflagellar transport 22)
- FZR1 (fizzy and cell division cycle 20 related 1)
- KRT5 (keratin 5)
- ASPN (asporin)
- KLHL26 (kelch like family member 26)
- LIG3 (DNA ligase 3)
- XK (X-linked Kx blood group antigen, Kell and VPS13A binding protein)
- IGF1R (insulin like growth factor 1 receptor)
- DELEC1 (deleted in esophageal cancer 1)
- TCF12 (transcription factor 12)
- ANGPT2 (angiopoietin 2)
- MVB12B (multivesicular body subunit 12B)
- DNAJB2 (DnaJ heat shock protein family (Hsp40) member B2)
- IPO7 (importin 7)
- ARID4B (AT-rich interaction domain 4B)
- TM4SF1 (transmembrane 4 L six family member 1)
- HUS1 (HUS1 checkpoint clamp component)
- FGFR4 (fibroblast growth factor receptor 4)
- OR10J1 (olfactory receptor family 10 subfamily J member 1)
- CAPN10 (calpain 10)
- RGS2 (regulator of G protein signaling 2)
- UCP3 (uncoupling protein 3)

Down-regulated or lower (11):
HERC6, DCUN1D4, AMZ2, ATP2A3, TIMCC, DGKI, FAM135A, LPAR2, HCG4B, AGL, MISP
